Gene list: CPC019 VCAP 24H-BRD-K23582869-10.0
Species: Homo sapiens
Database: Enrichr library LINCS L1000 Chem Pert
Set type: genes differentially expressed after treatment with a drug or compound
Resource: https://clue.io/

Up-regulated or higher (35):
- GPER1 (G protein-coupled estrogen receptor 1)
- ZNF329 (zinc finger protein 329)
- COX7A2 (cytochrome c oxidase subunit 7A2)
- GPRASP3 (G protein-coupled receptor associated sorting protein family member 3)
- NPHP4 (nephrocystin 4)
- APOBEC3G (apolipoprotein B mRNA editing enzyme catalytic subunit 3G)
- SLC25A13 (solute carrier family 25 member 13)
- MNAT1 (MNAT1 component of CDK activating kinase)
- APOE (apolipoprotein E)
- AGPAT1 (1-acylglycerol-3-phosphate O-acyltransferase 1)
- ARHGEF3 (Rho guanine nucleotide exchange factor 3)
- ASPN (asporin)
- AKT3 (AKT serine/threonine kinase 3)
- C1QB (complement C1q B chain)
- CDK1 (cyclin dependent kinase 1)
- BCKDHB (branched chain keto acid dehydrogenase E1 subunit beta)
- GAPDH (glyceraldehyde-3-phosphate dehydrogenase)
- CEP97 (centrosomal protein 97)
- CBLL1 (Cbl proto-oncogene like 1)
- AKT1 (AKT serine/threonine kinase 1)
- CHRNA2 (cholinergic receptor nicotinic alpha 2 subunit)
- CDKN2D (cyclin dependent kinase inhibitor 2D)
- RBM15B (RNA binding motif protein 15B)
- HSD17B11 (hydroxysteroid 17-beta dehydrogenase 11)
- ASRGL1 (asparaginase and isoaspartyl peptidase 1)
- SNCA (synuclein alpha)
- ERLIN1 (ER lipid raft associated 1)
- MVB12B (multivesicular body subunit 12B)
- CDHR1 (cadherin related family member 1)
- ARHGAP12 (Rho GTPase activating protein 12)
- SYNGR3 (synaptogyrin 3)
- ANXA2P1 (annexin A2 pseudogene 1)
- ANXA2P2 (annexin A2 pseudogene 2)
- ADH5 (alcohol dehydrogenase 5 (class III), chi polypeptide)
- PTK2B (protein tyrosine kinase 2 beta)

Down-regulated or lower (18):
ARSD, BCL2, BCL6, BTN2A2, CABIN1, CALU, CNOT4, DCAF11, EED, FEZ2, H2AC4, H2AC6, ISL1, LHFPL6, LPGAT1, MAPKAPK2, PAFAH1B3, SRC
